Gene list: A549 BMS-911543 10UM 72H
Species: Homo sapiens
Database: Enrichr library Sciplex Drug Perturbation Signatures 2025
Set type: genes differentially expressed after treatment with a drug or compound
Resource: https://jaspar.elixir.no/

Up-regulated or higher (500):
ABCC3, ABLIM1, ACBD6, ACOX1, ACSL3, ACYP2, AFF1, AGAP1, AKAP12, AKAP13, AKT3, ALCAM, ALDH3A2, ANK3, ANO6, ANTXR1, ANXA2, APPBP2, AQP3, ARHGAP21, ARHGAP26, ARHGEF28, ARL3, ARRB1, ATAD2B,
ATOSA, ATP1B3, ATP2B1, AUTS2, B4GALT1, BABAM2, BAIAP2L1, BAZ2B, BCAP29, BCAP31, BCAS3, BICC1, BMP6, BMPR1B, BPTF, BTBD7, CA12, CACNA1D, CADM2, CAMK1D, CAMSAP2, CARS2, CATSPERB, CCDC68, CCDC91,
CD55, CD63, CD81, CDC42BPA, CDC42BPB, CDR2, CDYL, CHKA, CHORDC1, CLDN2, CLIP1, CLMN, CLNS1A, CNOT7, CNTNAP3, CNTNAP3B, COL4A5, COPA, COPB1, CORIN, CPLANE1, CPLX2, CPT1A, CRIM1, CSDE1,
CSNK1A1, CST1, CST3, CTTN, CYB5B, CYP20A1, CYP3A5, CYSTM1, DARS1, DCAF10, DCDC1, DDX17, DENND1B, DENND4A, DIAPH2, DIDO1, DIPK1A, DNAH14, DNAJC22, DOCK1, DOCK5, DSCAM, DSCAML1, DSTN, DUSP16,
ECD, ECE1, ECPAS, EEF1A1, EEF2, EFR3A, EGLN1, EGR1, EIF2AK1, ELF3, ELK4, ELOF1, ENAH, ENSA, EPS15, EPS8, ERBB3, ERGIC2, ETF1, ETFA, ETV6, EVA1C, EXOC6B, EZR, FA2H,
FAM107B, FAM114A1, FAM133B, FBXL20, FBXW7, FCGBP, FCHSD2, FER1L6, FLVCR1, FOSB, FOSL1, FOXK1, FRS2, GAB2, GALNT15, GAREM1, GATAD2B, GCC2, GDF15, GEN1, GFPT1, GLG1, GLIS3, GNAI1, GNAQ,
GOLGA3, GOLGA4, GOLGB1, GOLM2, GOSR1, GPATCH8, GPD2, GPRIN3, GRAMD1A, GRID1, GTPBP4, H3-3B, HDGFL3, HDLBP, HGD, HIPK2, HNF1A, HNF4G, HNRNPUL1, HOMER2, IFT81, IFT88, IGF2BP2, IGSF11, IL6ST,
IMMP2L, INO80D, IQGAP2, IRS2, ITFG1, ITFG2, ITGB5, JAK1, JMJD1C, KATNBL1, KDM5B, KEAP1, KIAA0319, KIAA1549, KIAA1671, KIF1B, KLHL24, KLHL5, LANCL1, LARGE1, LIMCH1, LIMS1, LITAF, LMNA, LOC102724023,
LONRF2, LPGAT1, LRCH3, LRMDA, LRP10, LRPPRC, LRRFIP2, LSG1, LTBP1, MACROD2, MAGI2, MAML3, MAP1B, MAP2K4, MAP3K14, MAP3K2, MAP4K3, MAPK1, MATN2, MAVS, MCU, MDM2, MED13, METTL16, MFHAS1,
MIER1, MIPOL1, MLPH, MNAT1, MORF4L1, MORF4L2, MRPL13, MTA3, MTCL1, MTDH, MUC13, MUC5AC, MUC5B, MYADM, MYO1D, MYO6, MYO9A, MZF1, NAA38, NAALADL2, NBEA, NCOA2, NEB, NECTIN2, NEK9,
NFAT5, NFE2L2, NFX1, NINL, NOP53, NOP58, NOSTRIN, NPEPPS, NR3C1, NR4A1, NR4A2, NRAS, NRDE2, NRG1, NSRP1, NSUN2, NT5C2, NTN4, OFD1, OGA, OPA3, OXSR1, PABPC1, PAIP2, PAK4,
PALLD, PAN3, PAPPA, PARM1, PARP14, PARVA, PATJ, PCBP2, PCDH9, PCYOX1, PDE3A, PDE8A, PDK4, PDLIM1, PDLIM5, PDXDC1, PEDS1, PER2, PHACTR2, PHYKPL, PLA2G4A, PLCB1, PLCB4, PLD3, PLD5,
PLEKHH2, PLS1, PM20D1, PMEPA1, PMM2, PON2, PPM1H, PPP1R13B, PPP1R21, PPP1R9A, PRKAR2A, PRKN, PRPF3, PRPF8, PSME4, PTBP3, PTGS2, PTK2, PTPRM, RAB27B, RAB2A, RAB7A, RACK1, RALGAPA2, RALGAPB,
RASAL2, RASEF, RBM23, RBM33, RBM39, REEP3, REEP5, REPS1, RERE, REV3L, RFX2, RGS17, RHOA, RHOBTB1, RHPN2, RIN2, RIN3, RIPK2, RNF115, RNF19A, RNF216, RORA, RPL10A, RPL13A, RPL15,
RPL18, RPL18A, RPL23, RPL28, RPL34, RPL37, RPL5, RPLP0, RPLP1, RPS11, RPS16, RPS19, RPS2, RPS23, RPS27A, RPS3, RPS4X, RPS5, RPS6, RPS6KA3, RPS7, RPS8, RPS9, RPSA, SAMD4A,
SAMD4B, SCAF11, SCFD1, SEC23A, SEC24A, SEC31A, SELENOI, SERF2, SETD7, SETX, SH3D19, SH3PXD2A, SH3RF1, SHLD1, SHTN1, SIK2, SKAP2, SKIL, SLC20A2, SLC22A3, SLC35F5, SLC38A2, SLC39A9, SLC41A2, SLC7A11,
SMAD2, SMIM14, SMURF1, SNAP25, SNRNP70, SNX1, SOS1, SOX4, SPAST, SPATA6L, SPDEF, SPINT2, SPNS1, SPRED1, SQSTM1, SRSF5, ST3GAL3, ST6GAL2, ST8SIA4, STRN, STRN3, STT3B, STXBP5, SVIL, SYAP1,
SYNGR2, TADA2A, TAF1, TAF2, TAGLN2, TANC2, TANK, TBC1D14, TBL1X, TCF25, TET3, TFPI, TGFBR2, THSD4, THSD7A, TIPARP, TLE5, TM4SF20, TM9SF3, TMEM156, TMEM245, TMEM44, TMOD3, TMTC2, TNFRSF10B,
TNKS2, TNRC6A, TNRC6B, TOM1L2, TP63, TPM1, TPM4, TPT1, TRA2A, TRAM1, TRIO, TRIP12, TRPC4AP, TSG101, TSPAN14, TSPAN3, TTC19, TTC28, TTC3, TTLL10, TUG1, TUT4, UBE4A, USP3, UTRN,
VCAN, VIM, VPS53, WAC, WDPCP, WNT7B, WSB1, WWOX, WWP1, XIAP, XPC, YIPF4, YWHAG, YWHAQ, ZBTB1, ZBTB20, ZDHHC20, ZKSCAN1, ZNF282, ZNF33A, ZNF33B, ZNF518A, ZSWIM5, ZSWIM6, ZZZ3

Down-regulated or lower (499):
LDLRAD3, GLS2, ABTB3, RBMS1, LRP6, SRPK2, NEIL3, GRB10, UBR5, OSMR, UBE2H, SLC25A2, SHANK2, KIF18B, ASPH, WDHD1, CRK, PSMA4, MCM8, DHX33, RMND5A, PRRC2C, SF3B2, EIF2B3, LRPAP1,
HERC2, PIAS1, CLIP2, FGD6, GIGYF2, MYO10, KRT81, MKI67, SREBF1, SBF2, PSMD14, SMYD3, UBL4A, MGST1, ECT2, LATS1, BOD1L1, AARS1, REXO2, CNKSR3, CMSS1, CDC50A, TNS4, TFRC, PTGES2,
SATB2, FRMD5, FLNA, NUCKS1, RAD51B, EIF5B, COP1, PPM1G, FANCA, HNRNPA2B1, XPO1, UBE2M, SMC4, R3HDM1, EHBP1, KCNT2, P3H4, GIPC1, KIF4A, MBNL2, RSRP1, CENPE, EGFR, LMAN1, KIF11,
SFXN1, RBFOX2, NSMCE2, UBB, DNA2, SPTBN1, SSH1, ASXL1, SDC1, PTPN2, CEMIP2, ABCC2, CCT3, CNOT4, NRDC, MLEC, TXNRD1, ZFR, STT3A, VDAC2, APRT, PTEN, TRNAU1AP, ALDH3A1, DAG1,
PFN1, KYNU, MYO1E, C5, AVPI1, CHMP2B, AKR1B1, ELL2, SLC16A4, GPC6, VPS13C, CEP152, MCM4, KIF14, NPAS2, TMEM131, RBM15, SH3KBP1, CUL1, FANCC, PDE10A, USP25, TPI1, AKR1C1, PRR11,
RAD18, TRIM28, S100A10, ARL15, TGFBR3, POTEF, HSPA4, DIAPH1, AKR1C3, RAD21, SSH2, HSP90B1, TMEM120B, GGNBP2, ASPM, PDE7B, C2CD3, MYOF, YIPF5, CLIP4, HSP90AA1, IGF1R, GAPDH, XRCC4, MEGF9,
CIAPIN1, RNASE12, NNMT, POLE2, PLOD1, TOP2A, BRCA1, LDHA, CNNM1, EIF4G1, FTL, NOL10, MRTFB, NUBP2, CDKL5, CLASP1, GRAMD1B, N4BP2L2, CSE1L, ATAD2, ALDH1A1, ATXN10, RTF1, NHSL1, CNTN1,
NUP107, ARL4C, SLC4A2, ADGRV1, MAP7, CDKAL1, PDIA6, PA2G4, SLC2A3, VPS35, SCD, NAP1L1, FLNB, UGDH, SMG1, ADGRG6, NUP155, KRT8, KIAA1958, NRP2, LRP1B, PCMTD1, NR6A1, CALM1, KRT18,
SCAI, GLYR1, NHSL3, MYLK, EDF1, LOC112694756, TACC3, DIS3L, VPS13A, PSMD2, ADCY8, EMC3, PRC1, PRKDC, MTREX, TUT7, NIBAN2, TAPBP, MED13L, GPX2, TUBB, TMED10, RRP1B, DBF4B, DBF4,
ATRX, BTRC, POLR2L, FAM13A, EPB41L2, POLK, CENPP, DNAJC5, HNRNPC, RPL3, NPRL3, ZNF407, TCF20, USP9X, HIP1, ROBO1, MARK3, AHNAK2, CPEB2, NEDD4L, SSB, COX8A, SLC3A2, ABCC1, PACS1,
ACACA, CASK, SLC38A1, RAB35, HERC4, TNS3, PTPRJ, FER, VPS72, TCF7L2, SHCBP1, ANP32A, MTFR1, CHST11, ATP1B1, RPN1, U2SURP, CDC27, UBC, ASAP1, AURKB, GABPB2, EXT2, VCP, TNFRSF1A,
DHX57, SLC1A5, TBCA, KDM3B, GNPDA1, GCNT2, WDR59, PRDX4, PTGES3, XRCC6, CSGALNACT1, SPATS2L, IQGAP1, AKR1B10, CD151, LAMB1, ADGRE5, TTBK2, MACROD1, WWTR1, FNDC3B, NUP54, PPHLN1, FANCI, FRMD3,
FBXO17, DAPK1, PRIM2, ZMYND8, CAMKMT, KIAA1328, SRSF10, PWP1, SIK3, STX8, DLG5, SCARA5, FBXO46, CCT7, DHDDS, CCDC138, EFNA5, CELF1, RAB10, AKAP10, PPP3CA, CALD1, CPNE4, NBEAL1, DSPP,
JPT1, SLC5A3, LYPLA1, MPRIP, ALPK1, EIF4G2, TAOK1, CDK5RAP2, PPP6R2, BCCIP, CEP128, ERC2, HIF1A, CCT4, GKAP1, NPM1, HDAC2, IL18, PLEC, ANXA1, RBL1, SYNE1, FAM168A, CENPK, HIPK3,
SLC25A29, EPB41L4A, PPP2R2D, LGSN, MVP, TUBA1B, ACOD1, BSG, BASP1, KNTC1, USP54, PDS5B, GSTCD, GMPS, NQO1, PRKCA, ATG7, PRRC2B, ZNF609, NUFIP2, JUP, HSP90AB1, METAP2, SAMD5, CDCA2,
SLF1, LRP8, ANKRD11, CLINT1, KIF18A, FGA, TPX2, SRBD1, KTN1, VMP1, GTF3C1, HAT1, TBC1D5, MPHOSPH9, ZC3H3, TMTC3, SLC7A5, KIF13B, TIMELESS, ATM, ZDHHC17, OLA1, RDX, TXN2, MRPS34,
VCL, ANXA8L1, EPHX1, UBE2R2, ATAD5, CENPF, LCOR, SMAD3, LRBA, ACTN4, ENO1, TDG, CHCHD3, RPL27, C1QBP, FADS2, IKBKB, FOXK2, TRIML2, UBE2D2, ICMT, FMNL2, AGR2, NRCAM, BRI3BP,
TEAD1, RFX3, PLPP1, HJURP, EREG, SHROOM3, RFX7, PSPH, MINK1, ATP5MF, DTL, RPTOR, PPP6R3, DENND5B, CTPS1, TSC2, BLM, TNPO1, ELAC2, FAM13B, SUCLG2, ABL2, ZC3H13, NFKB1, EPRS1,
PTP4A2, DHX37, PHGDH, NCOA3, ATG5, NCAPD2, SIPA1L3, EFTUD2, ERMP1, PDE4B, AKR1C2, RSPO3, UBE2D3, FAF1, TSPAN4, PKM, UGGT2, COXFA4, FGB, MSRA, KANSL1, TUBD1, AP3B1, SPECC1, TMEM135,
DNASE1, EPAS1, HSPBP1, SERINC3, CYP4F11, PRDX1, PLEKHA6, TBCD, ITGA6, RNF213, CEACAM6, RBFOX3, PDE4D, PTGR1, AP1S3, ATP2A2, ZFAND3, NFIA, R3HDM2, CKAP4, BRIP1, MYBBP1A, FGG, SUMF2
